SLC22A18
Homo sapiens, Harmonizome dataset LINCS L1000 CMAP CRISPR Knockout Consensus Signatures

solute carrier family 22, member 18. This gene is one of several tumor-suppressing subtransferable fragments located in the imprinted gene domain of 11p15.5, an important tumor-suppressor gene region. Alterations in this region have been associated with the Beckwith-Wiedemann syndrome, Wilms tumor, rhabdomyosarcoma, adrenocortical carcinoma, and lung, ovarian, and breast cancer. This gene is imprinted, with preferential expression from the maternal allele. Mutations in this gene have been found in Wilms' tumor and lung cancer. This protein may act as a transporter of organic cations, and have a role in the transport of chloroquine and quinidine-related compounds in kidney. Two alternatively spliced transcript variants encoding the same protein have been described. [provided by RefSeq, Oct 2010] (NCBI Entrez Gene Database, 5002)

Link: https://ncbi.nlm.nih.gov/gene/5002
Set type: gene perturbation
Association: gene-gene associations by differential expression of gene A following perturbation of gene B
Measurement: gene expression by L1000 assay

Increased expression (249):
ATF3 DHRS2 TM4SF1 CD200 DNMT3A CCL20 GCH1 TRIM22 MAGEA3 LXN SST MBD1 UGT2B28 NDUFB5 CPE CEMIP ISG20 RALB CXCL8 FGF13 AK4 LMO2 MAL GM2A PTK2
S100A9 S100A10 SELL APOA1 PITPNC1 DNAJA3 SERPINA1 CCNG1 SH3GLB1 CNOT4 ANXA3 PEG3 TPM4 MT1F CHMP2B GOLT1B CDH2 F2RL1 ERAP2 ID3 MRPL18 FN1 ATP5F1C EDN3 APOB
TNFRSF10B MT1M PSMA6 MAP2K5 TNFAIP3 HSPD1 GNAS SKAP2 CTSS ARMCX1 MPO MAFF PFKP NPM1 YPEL5 ADAMDEC1 CSTA CD40 CD55 TFRC EMX2 TFPI SNHG14 NSA2 BEX4
CEP15 TP53I3 DMAC2L ARPC5 FABP7 PLSCR1 CNIH1 STX7 CITED2 CCT4 H1-2 TNIP1 PSMB8 CREM ADD3 PIGP PLP1 ITM2A UTP6 POLG2 ANXA1 LGALS13 DARS1 DEFA5 EIF2S2
TRH RPS27L MT2A MMP9 CD69 BTF3P11 BDH2 LPAR6 SLC35G2 IFT20 BCL2A1 DOK5 ADSL RBKS THBS1 HSP90AA1 ADH5 PRAME CCK IFT52 MICA PSMA5 RPP40 REG1A MRPS33
SOD2 APEX1 PXDN KYNU SNHG32 COX4I1 STXBP6 GMFB GBP2 VAMP5 BTG3 CD83 CD59 SRPX2 IFNGR1 UQCC1 BEX1 UGT2A3 NHS PSMB9 GDI2 SNAP23 CDKN1A FOSB LGALS3BP
CAST SPINK4 MYO1C ERGIC3 MEOX2 GADD45A SRPRB DHRS9 DDIT3 CCNB1IP1 RIPK2 RIPOR2 REEP5 RNASET2 ATOX1 SLC39A14 GSTO1 TOGARAM1 KLF4 SEC23A CD48 MT1G COX7A2L CYB5R4 PPP1R16B
SSPN EVI2A MRPL39 CXCL11 FBXL12 PTPRG LHFPL2 BIRC3 CLINT1 TPK1 FKBP14 ANO10 RARS1 TMEM126B STEAP1 IRAG2 LYZ NCOA4 ITM2C PNO1 SNX3 ZG16 ARF3 MDH1 PSMC6
C1orf54 TCEAL2 TCL1A TSLIG2 TGIF1 TSPAN6 MRPL40 SNUPN MTIF2 PRKD3 STX12 P2RY14 TMEM230 RAP1B IFI16 SPATS2L SKIC8 TNFSF4 RBM7 SLC16A4 MTUS1 CLCA1 RMDN3 MACIR MAGEA12
KRT81 TMEM242 SERPINB1 CNN3 FABP5 SCG5 PLIN2 HSPA8 NDN HEXA TIMM8B SLC25A14 WARS1 GTF3C3 SUPV3L1 LZTS3 COG5 UGP2 ZBED8 OLFML3 LAMTOR5 RND1 CXCL10 CRIPT

Decreased expression (249):
NFATC3, DEGS1, CXCL14, TM9SF3, PTCH1, SIRT3, PBX3, BGN, RXRA, CASP2, SLIT2, DDAH1, MCOLN1, HIP1, USP7, CDH3, A2M, LY6E, TPD52, AQP3, KRT14, PRKDC, MYBL1, RAPSN, GPSM2,
C1R, MYH11, HELLS, GLOD4, IMPA2, LIMCH1, EXPH5, ACSL1, CIT, LPCAT1, NXN, NSD2, ADCY9, KAZN, ZBTB18, GNA11, NDNF, COL6A2, SCUBE2, SLC16A6, ARHGEF12, MAZ, SDC1, GRB14, RCAN2,
LTBP2, FCER1A, SPARCL1, NVL, TTC39A, SCGB1D2, RAB40B, KLF5, PDGFRA, NAPA, GATAD2A, NR2F1, COL4A3, PPL, LMNB2, ACTN4, DACH1, ANGPTL2, TMSB15A, TPSAB1, DNMT1, KIF14, GSE1, CTBP2, CD14,
ARID1A, PCDH9, CUEDC1, TECR, JAG2, PEG10, ALOX5AP, PRPF4, PGGHG, VTCN1, SNX11, CYP2B6, AP2A2, NFIB, TP63, SEMA4D, TNS3, SP2, HNRNPA0, RRBP1, RAD21, C1QB, SYNE2, PWWP3A, CTSZ,
ABCA2, SCRIB, BAHCC1, CBX1, NAV2, PRDX2, TAGLN, RRM1, PTP4A3, CD163, RAB14, ESRP2, DGS2, ADGRF5, SLC29A1, BRD2, MGP, PAPSS1, PIP, KANK2, CDK5RAP3, SLC6A8, SCGB2A2, BAD, HOXC6,
IGFBP2, ZZEF1, POLR2L, NBPF10, KLF13, PUF60, KIAA0232, TMPRSS4, NTRK2, TXLNA, IRAK1, NSMF, PAXIP1, HOPX, TRPS1, PLAAT3, MTCL1, TNK2, SLC26A2, PLEKHA5, PFKL, FBLN1, SPIN1, KLK11, SLC39A6,
CPT1A, GTSE1, ZDHHC11, CENPF, FUS, CSF1R, ENAH, PRPF3, COL3A1, PRPF8, AKR7A2, CNNM3, MYLK, EML3, KRT16, UBE2S, NCOA2, IL7R, FEN1, FBP1, MCM7, NCOR2, NUCKS1, NOTCH1, CCR1,
MICU2, TNS1, JCHAIN, PNPLA6, DLG5, MED13, LMNB1, ECPAS, ZMIZ1, FAM120A, AEBP1, HMGB1, SNX7, PTP4A2, TMEM45A, DGCR8, KCND3, SRRT, PTPN13, SRRM2, CLIC3, ANXA6, COL6A1, FIS1, PTPN3,
CEBPA, INSR, TIMELESS, DUSP7, ACADVL, FBLN2, MACROD1, ABCC3, CX3CR1, PUM1, CTDSPL, FAM110B, STEAP3, PLCB3, SPRR1B, KRT1, DVL1, USP47, CDC25B, CEP55, APOD, ATAD2, COQ8A, GPC1, ARAF,
ANKRD10, RALGDS, CCL13, ATMIN, SEPTIN10, JUND, FCGR3B, AUTS2, PTK7, SDHA, METRN, PKN1, F13A1, SFTPB, RAB8A, IGFBP4, PHF1, CFD, GPX4, ENG, KIF20A, PRKCZ, SPON2, CD320
